Organism: Homo sapiens
Source: Harmonizome dataset LINCS L1000 CMAP Signatures of Differentially Expressed Genes for Small Molecules
Set type: small molecule perturbation
Association: gene-small molecule associations by differential expression of gene following small molecule perturbation
Measurement: gene expression by L1000 assay

Increased expression (55):
- 1060P11.3
- ABHD4 (abhydrolase domain containing 4, N-acyl phospholipase B)
- APOD (apolipoprotein D)
- APOE (apolipoprotein E)
- ARG1 (arginase 1)
- ATP2B1 (ATPase plasma membrane Ca2+ transporting 1)
- BLNK (B cell linker)
- C1S (complement C1s)
- CBLB (Cbl proto-oncogene B)
- CCL20 (C-C motif chemokine ligand 20)
- CDKN1B (cyclin dependent kinase inhibitor 1B)
- CDKN2A (cyclin dependent kinase inhibitor 2A)
- CEBPD (CCAAT enhancer binding protein delta)
- CITED2 (Cbp/p300 interacting transactivator with ED-rich tail 2)
- CSGALNACT1 (chondroitin sulfate N-acetylgalactosaminyltransferase 1)
- CXCL5 (C-X-C motif chemokine ligand 5)
- DPP4 (dipeptidyl peptidase 4)
- ERBB3 (erb-b2 receptor tyrosine kinase 3)
- ESR1 (estrogen receptor 1)
- GAS1 (growth arrest specific 1)
- GBP2 (guanylate binding protein 2)
- GLUL (glutamate-ammonia ligase)
- GNPTAB (N-acetylglucosamine-1-phosphate transferase subunits alpha and beta)
- HP (haptoglobin)
- IGFBP2 (insulin like growth factor binding protein 2)
- IL1R1 (interleukin 1 receptor type 1)
- JUND (JunD proto-oncogene, AP-1 transcription factor subunit)
- KHDC4 (KH domain containing 4, pre-mRNA splicing factor)
- LAMP5 (lysosome associated membrane protein 5)
- LEF1 (lymphoid enhancer binding factor 1)
- LGALS3 (galectin 3)
- LRRC17 (leucine rich repeat containing 17)
- MAN1A1 (mannosidase alpha class 1A member 1)
- NEAT1 (nuclear paraspeckle assembly transcript 1)
- NIBAN1 (niban apoptosis regulator 1)
- PEG10 (paternally expressed 10)
- PLCB1 (phospholipase C beta 1)
- PMAIP1 (phorbol-12-myristate-13-acetate-induced protein 1)
- PRTN3 (proteinase 3)
- PTN (pleiotrophin)
- SERPINA3 (serpin family A member 3)
- SFRP1 (secreted frizzled related protein 1)
- SGCE (sarcoglycan epsilon)
- SOD2 (superoxide dismutase 2)
- SOX4 (SRY-box transcription factor 4)
- SPTBN1 (spectrin beta, non-erythrocytic 1)
- SYNM (synemin)
- TGFBR3 (transforming growth factor beta receptor 3)
- TMX4 (thioredoxin related transmembrane protein 4)
- TNFRSF11B (TNF receptor superfamily member 11b)
- TNFSF10 (TNF superfamily member 10)
- TSC22D3 (TSC22 domain family member 3)
- VAV3 (vav guanine nucleotide exchange factor 3)
- VCAN (versican)
- VNN1 (vanin 1)

Decreased expression (36):
DKK1, ITGAE, DUSP4, TSPAN4, FOSL1, TLR4, ODC1, CRIM1, DHRS2, BEX4, MCL1, MAP7, GNAS, IER2, DNAJB1, NDN, ID1, AMD1, LIMCH1, CXADR, SPINK2, PTPRO, ITGA3, ABHD6, TFRC,
MAT2A, PHLDA1, TCEAL9, MYH10, ARHGEF2, GSPT2, EPHA2, MALL, CDC42, RAI14, PNP

Gene set: BRD-K02708799_GSK-1059615_BT20_3_h_3.33_um
